# talampicillin

Organism: Homo sapiens
Source: DSigDB
Evidence: expression signature from Connectivity Map microarrays

Down in HL60 cells (1):
LSS

Up in HL60 cells (2):
CHRNB2, NQO1
